Bisphenol A-100 mg/kg in Corn Oil-Rat-Kidney-0.25d
Rattus norvegicus, Enrichr library DrugMatrix

Set type: genes differentially expressed in rat or human cells and tissues after a compound
Resource: https://ntp.niehs.nih.gov/drugmatrix/

Up-regulated or higher (323):
Serpini2, Plpp3, Tnf, Snx3, Cox7b, Pdcd6, Apoo, Hdip1, Pabir1, Golga7, Rps5, Fundc1, S100b, Tmed9, Gclc, Egf, Pkd2, Ccng1, Ttc13, Ran, Slco1a1, Papss1, Csnk1d, Zfp746, Paxx,
Mapk14, Kmt2b, Ywhae, Rpl29, Ndel1, Mgat3, Tsc22d4, Mrps28, Odc1, Vps51, Acss2, Atp5pb, Ankrd13c, Kmo, Src, Maged2, Chpt1, Ltn1, Id1, Esd, Dstn, Nop10, Aif1, LOC302085, Pcbp1,
Mmp2, Lamtor2, Arl8a, Ppp2ca, Psenen, Rfc2, Rab5if, Tacr1, Shmt2, Psma4, Nme2, Tmem150a, Calb1, Snrpel1, Hnmt, Ghdc, Hsbp1, Mdh2, Luc7l2, Ugdh, Pxmp2, Slc29a3, Atp6v0b, Paf1, Pklr,
Acta2, Cyp2c11, Rpl35a, Suclg1, Klhl22, Ccn2, Sorbs1, Capn15, Sdhd, Rida, Tmem50a, Crym, C5h1orf210, Csrp1, Gclm, Ldhb, Cryz, Ppargc1a, Vdac3, Nfib, Mag, Dio1, Hibadh, Popdc2, Sert1,
Prlr, Dapk1, Etnk1, Sub1, Tmem254, Immt, Rpl6, Hypk, Ssb, Bckdhb, Hspa5, Dynll2, Faap24, C10h5orf15, Tars1, Usp2, Rps3a, Slc3a2, Cideb, Atp6v1f, Wbp1l, Atp5mf, Bri3, Ctsh, Id3,
Ninj1, Tln2, Kcna2, Baat, Foxa3, Hspa8, Nlgn2, Clta, Usp40, Kcnt1, Mrps7, Psph, Alpk3, Spon2, Napa, Tceal8, Ifngr1, Atp5f1a, Sec22a, Fmo3, Mlycd, Ivns1abp, Sap130, Ewsr1, Nlrp6,
Selenop, Dusp2, Tent4b, LOC103690178, Glod4, Tardbp, Rdh16, Pacsin2, Sars1, Dpys, Ephx2, Ces1c, Pcmtd2, Ppp1r1b, Dnaja2, Tagln, Tns1, Ptpn23, Ptpn11, Nptxr, Zfp638, Sdcbp, Hmgb1, Gldc, Chst10,
Pbld1, Creg1, Cd63, UGT1A6, Arhgap27, Rheb, Kdelr2, Rai14, Fh, Adi1, Manf, Rps8, Farsb, Tomm20, Asic3, Grhpr, Ldhal1, Scn4a, Spp1, Hadh, Ovca2, Atp2b1, Cpt1a, Adora3, Ywhah,
Clp1, G6pc1, Umod, Ndfip1, Cmpk1, Gsta3, Inhbe, Ndufb7, Uqcrh, Herpud1, Gpc4, Tspan8, Asxl1, Slc3a1, Kdelr1, LOC690109, Xpo1, Cxxc5, Zfyve21, C1qc, Tuba1b, Tomm22, Hrg, Acyp1, Slpi,
Pcsk7, Rps20, Rps7-ps20, Bkgd, Tmem252, Abca2, Smad5, Lamp1, Cfl1, Abhd17c, Hsd11b2, Chmp6, Katnbl1, Rnasek, Gc, Tprkb, Glul, Wdr12, Aadat, Ppp4r3a, Slc4a4, Ppp1cb, Pld2, Mtrf1l, Il33,
Mtss1, Fbxo9, Med1, Hif1a, Pmp22, Mettl3, Rrp7a, Jade1, G0s2, Arl1, Sctr, C1qbp, Cdc42, Ctf1, Hmga2, Lyz2, Vegfa, Timm8a1, Fth1, Mgp, Ptcd3, Ibsp, Dync2li1, Abtb2, Cpq,
Mrps5, Gpm6a, Eif3h, Araf, Idh3a, Kiaa1191, Nat8f3, Dpp7, Acsm2, Cela1, Fhl1, Sult1c2a, Isg20l1, Retsat, Perp, Gdi2, Vdr, Ndufaf3, Uqcrc2, Pck1, Akr7a3, Ak3, Banf1, Larp7, Taf13,
Glod5, Acsl4, Arf4, Chd1l, Gsr, Pdpk1, Hspe1, Zc3h15-ps3, RGD1564906, Gsta2, Ndufs6, Lmcd1, Guk1, Aldh6a1, Ethe1, Cltc, Hadhb, Ca2, Pts, Dusp7, Ppp1r36, Son, Pecr

Down-regulated or lower (277):
Sft2d2, Sae1, Rpl32, Ppp1r1a, Tff3, Psat1, Tprg1l, S100a4, Sumo3, Eif3g, Comt, Trap1, Cox5a, Tbca, Gstt3, Thap3, Rhoc, Trim35, Atp6v1a, Rps15, Rnpep, Hnrnpm, Clpp, Akr1a1, Fam120a,
Ddc, Ccdc47, Cops9, Slc22a12, Lrp2, Wfdc2, Tmem256, Mrpl15, Fbp1, Ndrg1, Emc10, Tubb4b, Crat, Rab17, Slc25a30, Haao, Scoc, Serf2, Sar1b, Zfp36l1, Use1, Bzw1, Eif5, Ubl3, Psmb7,
Snw1, Ppp1ca, Dhrs1, Ndufb8, Lsm14a, Copz1, Fahd2a, Thada, Vps25, Tm9sf2, Acat1, Hbs1l, Fcgrt, Psmd13, Ip6k1, Slc7a12, Acadvl, Ammecr1l, Mrpl53, Dpp4, Mrpl28, Itm2c, Serp1, Atp5mc1, Btf3,
Tmed7, Acy1, Plekhb2, Cul3, Hacl1, Kifc1, Mat2b, Rps11, Crb3, Mpc1, Slc22a18, Atp5mc3, Tmem223, Rack1, Mrps25, Mrps33, Map4k3, Selenof, Kgd4, Ostf1, C18h18orf32, Cope, Rps6, H1f0, Lrpap1,
Slc25a10, Entpd4, Hao2, Tpt1, Atp1b1, Osbpl9, Ppa1, Mrps12, Arpc1a, Macrod1, Mrpl16, Yrdc, Rarres2, Samm50, Sptlc1, Stmp1, Pmpca, Ndufa5, Ap2m1, Cox14, Klc1, Cyp2e1, Slc22a1, Ccni, Dis3l,
Ldhd, Sparc, Anpep, Urod, Plcg1, Slc22a2, Psmc2, Pttg1ip, Laptm4b, LOC685548, Dnpep, Bex3, Cln6, Gucy1b2, Psma5, Dram2, Psme4, Rps10, Pgk1, Cops4, Prph, Canx, Pfdn5, Rps17, Tmem14c,
Ehhadh, Furin, Gpx3, Ggh, Tst, Epcam, Nit1, Churc1, Mif, Gk, Ankmy2, Ezr, Atp5mc2, Coa5, Msrb1, Cisd1, Rab11a, Phb2, Gnb1, Rpl39, Ubxn6, Lias, Pah, Ndufaf8, Hspa2,
S100a16, Zdhhc16, Anapc2, Cltrn, Atp6ap2, Bsg, Pyroxd2, Ythdf3, Folr1, Tmem147, Isyna1, Uap1l1, Manba, Nrep, Pgcka1, Rbm8a, Grpel1, Clpx, Txn1, Prelid1, Sgta, Mgst1, Rab29, Nek7, Atp5po,
Atp5f1c, Rps19, Uso1, Mrps35, Slc19a1, Gstp1, Rnf10, Tnc, Cx3cl1, Ndufb11, Srsf5, Pgam1, Atp6v1c1, Mgmt, Ndufv2, Prodh2, Pacc1, C17h6orf62-ps1, Acaa1b, Tcp1, Ren, Cdipt, Pccb, Naxd, Fbxw5,
Mrpl9, Cox7a2l, Khk, Psmb3, Osgin1, Dcxr, Tgm2, Ctsl, Pip4k2c, Igfbp5, Acaa2, Anapc11, Nap1l4, Mcee, Rpl12, Nudt16l1, Actl6a, Alas2, Tceal9, Thnsl2, Acadl, Calm3, Pitpnb, Sptbn1, Mcrip2,
Vps29, Gatm, PTHR1, Naxe, Tagln2, Scnm1, Apoe, Usp3, Ldha, Eif2s1, Gbe1, Sdhb, Park7, Puf60, Dus1l, Bnip3l, Mpp1, Spp2, Oplah, Selenoh, Wdr83os, Psme2, Arl2bp, Fxyd2, Casr,
Pals1, Arl6ip5
